Perturbed factor: SMARCA4 (DataSet_03_302)
Species: Homo sapiens
Database: KnockTF
Method: differential expression after knockdown or knockout of a transcription factor or cofactor; direction is not given

Most changed genes, in the source's order (500):
ARID3C, SLC25A31, CHRNA4, DGKK, FCN2, PRMT8, GPA33, NAALADL1, GC, IL17F, SEBOX, MYL1, PCDHB8, KRTAP9-9, ASPA, BIRC7, FAM99A, FOXF2, DEFB113, OR13C2, KRT24, OR4B1, CCRL2, ACTL7B, HAO1,
TCEAL3, TMEM220, LAMC3, HNF1B, ZFP57, CLDN11, STAC2, PCDHGA3, OIT3, SLC13A5, OR6P1, GDAP1L1, NRN1, SALL1, H1-6, DMC1, LCN8, IRX2-DT, CR1L, FGF21, SNORD107, LY6S-AS1, HBM, TAS2R3, PTCRA,
TSSK6, TGM6, DMRTC1, MSC, IDO1, CLDN14, HS3ST2, DGAT1, ALK, LPAL2, ASZ1, PAH, RPL31P11, CELA3B, GBP2, OR5AK2, STAB1, RGS7BP, SPACA3, ACTL9, ANKRD35, RNASE6, LOC643542, TECRL, OR51S1,
ZXDA, GARIN1A, MMP27, ZNF677, DRC2, OR13C9, OR4K15, OR8D1, CSF2, SLC1A4, KCNH1, L1TD1, HEPACAM2, ACOT12, OR8H2, DDX43, ADAM20, LOC100130298, EGR3, RGS7, OR6Q1, HPSE2, PLD4, DOCK8, SDC4P,
CLCNKB, SLC38A4, CPA4, GLYAT, IFI44, EDNRB, EPHB1, SPMAP1, INS, PRND, RPL10L, ADH1B, PGA4, GNG11, C4orf51, OR2C1, DOK5, DEFB107A, FILIP1L, SLC7A3, FAM9A, APLNR, HTRA1, C6orf58, TSLP,
ZIM2, LTB, MYRF-AS1, RASGRF1, SULT1B1, THSD7A, ICOSLG, SNORD114-23, ABCA13, MC3R, OR1S2, KRT71, OR5T3, FGF14, XKR3, DUSP29, ANKRD30B, SH3GL2, ARHGAP28, MYBPH, IL23R, TMEM100, EGR4, GABRA6, DYNC1I1,
DIAPH1, EGF, DIO3OS, FEV, TRIM77, SERTAD4, CHST14, LINC02909, OR2V2, OR7G1, KRT1, MSH4, UBE2E1, DPPA4, TLR7, CPB1, LMX1A, SNORD114-21, SSX5, TAL1, ZNF649, BOC, KCNK18, TDRD12, H2AB3,
COLEC11, ZNF750, SPAM1, CALHM3, SLC22A6, GFRA4, OTOP3, CD247, CCDC87, GNAT2, SCML4, LOC643406, MAK, IFNA8, MMP24, SH3TC2, OR52E6, CSF1R, ARL5C, OR4P4, EFNA5, DNAJB7, TRAK2, B3GNT6, MAGEB10,
MGC12916, THAP2, CCL13, EFNB3, PLVAP, ST8SIA5, FLJ30679, IZUMO1, PIP5K1A, PAF1, F2, LOC202181, POSTN, APOBEC3A, SLC39A5, ZNF69, TMEM145, KCNJ15, DYNLRB2, C1QC, JAM3, TEX19, GMDS, TNNT2, IL36R,
ZNF469, PRDM11, PCDHGC5, CA9, ADCYAP1, PCDHGB8P, LOC100134368, TXK, FAT2, MYH16, CES1P2, ZNF841, RBM15B, APC2, SORCS2, SPACA1, DUSP2, PEX5L, SCGB1D4, ATOH7, GPD1, SKOR1, PRMT6, DDR2, ZCCHC12,
LCNL1, CDH9, AKR1B10, MOGAT2, ZSCAN12, SMOX, WNT9A, NCR2, DACT1, KLB, C3orf36, HES7, LDLRAD1, SLC5A5, VSIG2, PLA2G4D, N4BP2L1, NEUROD1, SMARCA4, TMEM130, TMPRSS12, PCDHB11, IL17C, POU2F3, CHRDL1,
CCDC85C, CSDC2, ANKRD22, APOA4, GPRASP1, EEF1DP3, PRG3, ANKRD52, SLC4A8, MYBL2, SPP1, KRT80, IFIT3, NR6A1, OR56A3, JUN, ZFP92, PIWIL2, COL21A1, CFI, MAP2, FBN2, CNKSR2, ADGRF5, TAS2R60,
TNS4, MYL9, SLC4A4, ASAP2, ADRA1B, SOX7, OR52N1, NEFL, HOXC10, GPR157, SGCD, FTCD, RHOB, COL17A1, MYBL1, KRCC1, TSPAN8, GPR50, CRX, OR6N1, ZNF134, CREB3L3, CPNE9, ASB18, SPINK13,
SH2D1B, TPTE2P3, CYP2F1, ADAM28, NID2, IMPG2, SSX4B, PLSCR2, KRTAP4-9, CFB, SLC25A48, OR10V1, RGS2, OR51B2, DNAJC5G, CIMAP2, LOC340357, OR10AD1, PCDHGB7, GSPT2, ACP5, SCCPDH, TKTL1, SYT1, PIF1,
EFHD1, BHLHA15, BHMT, NUPR1, OR8B3, ACE2, OR51B5, SOX3, SERPINA1, MFAP4, RORC, TNNC1, SIX6, POLN, TRIM71, CPN1, TMEM154, GABRQ, XYLT1, SPINK8, SPMAP2, SLC30A8, GNGT2, PAK6-AS1, NEU3,
DENND2A, EVPLL, SPANXB1, NRP2, EDN2, OAS1, SLCO2A1, DMRTA1, BACE1, ISM2, RSPH10B, EMP1, MAPK1, WNT9B, SPIB, ZPBP, FRZB, GLB1L3, RLN2, MAGEB16, ISG20L2, EIF2S1, CLRN2, ALDH1A1, ANO1,
MYOM1, FERMT3, IFIT1, MIDN, ANXA8L1, PISRT1, SERPINB7, C1orf87, MPZ, CIT, RRM2, CHST1, DKK3, KISS1R, FOXL2, TAF7L, TMT1A, BCL6B, CCL21, APOLD1, LCP1, HOXB8, PARVA, BASP1, KCNAB1,
CMPK2, CD22, FPR2, KCNH8, AMIGO1, LRRC30, TAC3, PRICKLE2, PYCARD, WDFY4, APOC2, KRT86, RAB27B, OPTC, EI24, BCL7A, CIDEB, NOX4, HTRA4, FGFBP1, TEKTIP1, RFPL1, AOAH, AFAP1L2, SCRG1,
MBLAC1, GCM1, KLK15, CDCA3, MYO18B, F10, BHLHE41, FKBP14, ECM1, ODAM, CEACAM1, LOC283299, HSDL2, CACNB2, LDLRAD3, P2RY4, CLRN3, OR8H1, PTGS1, KRTAP1-5, SAA2, GPR142, SLC9A9, GDA, SLC35B4,
RAD21L1, FAM133A, KLHL30, INHA, ZNF749, FPGT-TNNI3K, KCNG4, SV2B, ZNF140, NINJ2, DUOX2, SP7, VIM, OR10A2, DTX3L, TTC33, OR4S2, ZNF616, AKR1B15, POM121L10P, FOXN4, MAP1A, NLE1, C16orf90, EFHC1
